Set: Profile Shows Prominent Adaptive GSE130955 1
Species: Homo sapiens
Database: Enrichr library RNAseq Automatic GEO Signatures Human
Study: GSE130955
Set type: genes differentially expressed between conditions of a GEO RNA-seq study

Up-regulated or higher (249):
HAPLN3, CCDC102B, PECAM1, LRRC15, B4GALT1, SLC7A7, CYRIA, TMEM176A, NLGN4X, CD14, VWF, PTGER4, LTBP2, CHSY3, ELK3, FOLR2, FTL, RP5-1052I5.2, TLR7, EPS8, GALNT10, GPR176, RASGRF2, RAB31, SPON1,
SAMHD1, CDH5, LHFPL2, CD163, LUM, IGF1, LAIR1, ADAMTS9, ENPP2, NEDD9, OSMR, PDE7B, CNN3, GMFG, DAB2, SULF1, SLC7A6, AOAH, CALU, IFNAR2, CPXM2, SMOC2, LRRC32, ITGB1, DYRK3,
NEK6, EBF2, LIN7A, STEAP4, GASK1B, CTSZ, SPARCL1, UBE2CP3, IL2RA, ADPRH, FAP, NRP1, TGFBR1, COL5A2, NRP2, CDH11, MRC1, MFNG, CD209, RARRES2, ANXA6, PRSS23, NID2, PAPPA, GEM,
PLEKHO1, CCN2, IL12RB2, CPXM1, COL15A1, SH2B3, ASAP1, MS4A7, SLCO2B1, STMN2, ANGPT2, C3AR1, STOM, DEPTOR, VOPP1, TNFRSF10B, C2, LGALS3BP, CCDC170, COL8A1, LAMB1, TNC, EPHA3, EFEMP1, DRAM1,
GUCY1A1, OR7E13P, RUNX1, GRB10, SORCS2, ASPN, MTHFD1L, COL6A3, MPEG1, CEACAM21, NID1, BATF3, FCGR2A, SERPINB9, CALD1, CCR1, LRRC25, LAMC1, ARSB, SLC35B4, ARPC1B, HK3, KHDRBS3, SERPINE1, SEPTIN11,
IGFBP4, IL1R1, NLRC4, PXDN, TMEM176B, PDE1A, MSN, PLEK, MAP4K4, PENK, F2RL2, TGFB3, ADAMTS12, ALPL, SYT11, C1S, A2M, VPS35L, SEPTIN4, RASSF2, MME, VSIG4, SIGLEC1, CD163L1, THBS1,
ST8SIA4, CTSB, AKAP12, STAT3, HMCN1, LGALS9, C1QB, ITSN1, MMP19, VCAM1, PLEKHO2, MYO1B, EEIG2, CR1, TYROBP, GPX1, ABL2, CYBB, IFI16, CHN1, ADAMTS18, IGFBP7, MS4A4A, HEG1, C1QTNF5,
TM6SF1, CMKLR1, NOX4, COL4A4, PALM2AKAP2, ADAMTS2, BASP1, CD93, TFEC, FEZ2, SELP, CDYL2, JAK3, SFRP4, NNMT, IFITM3, THY1, PAPSS2, ADGRL4, SRGN, RGL1, FKBP1A, SLC1A3, DGKI, GPR34,
ERG, RASSF4, TRIB2, P4HA3, ZNF106, RP11-382A20.3, TNFRSF1B, SHC1, TGFBR2, ADGRF5, DYSF, STAB1, CFI, CD68, EPHB2, ITGB2, TBXAS1, SRPX, SERPINE2, MYO1E, DUSP3, CTSC, C1QA, MS4A6A, RAB20,
COL4A2, C1QC, GNS, THEMIS2, CARD6, C3, LGMN, E2F3, CCDC71L, VMP1, TXNDC5, CLIC4, CYP7B1, PHACTR2, KLHL5, MKX, MSR1, DIPK2B, RUBCNL, STARD8, PITPNC1, JCAD, HCLS1, COL4A1

Down-regulated or lower (250):
AC007875.2, ACSBG2, ADAM11, ADAM1B, ADAM33, ADCY2, AGBL4, AHNAK, AJUBA, AL513122.2, ALDH3A2, ALOX12P2, ANGPTL5, ANXA8L1, ARHGAP32, ARHGEF37, ASIC2, ASIP, ASTN1, ATOH8, ATP13A4, ATP13A5, ATP7A, AXIN2, BEX5,
BTAF1, C14orf132, C14orf93, C15orf62, C1orf21, C1orf35, C1QTNF7, C5orf46, CA13, CACNA1H, CACNB1, CADPS, CCBE1, CCDC110, CCNB1IP1, CD9, CDH10, CDH22, CDKL5, CDNF, CFAP161, CHP2, CLCA4, CLEC2A, CLEC3B,
CLIP4, CNKSR2, CNTFR, CNTN6, CPEB1, CPEB2, CPNE9, CRABP1, CTD-2104P17.1, CTNNBIP1, CYP2W1, CYP4A11, CYP4A22, CYP4B1, CYP4X1, CYP4Z1, CYP4Z2P, DCST1, DNAJB2, ECHDC2, EGF, ELANE, EMX2, ENHO, ENPP5,
EPHX2, ERBB3, ESYT3, FAM174A, FANCE, FBXO3, FGF22, FGFBP2, GGT6, GLDN, GLRB, GNAI1, GPRASP2, GRIN3A, GRTP1, GSN, GSTM3, GSTM5, HHATL, HLF, HOXA9, HPSE2, HS6ST3, HUNK, IGSF9,
IL16, INKA1, INSYN1, IRS4, IRX1, IRX5, KCNA1, KIF1B, KLF8, KLK5, KRT77, KRT8P26, L3MBTL4, LAMC3, LDAF1, LEPR, LGALS3, LIN7B, LNPK, LNX1, LRFN5, LRP1B, LRRC2, LTBP4, LVRN,
MAP3K4, MARVELD2, MATN2, MATN4, MBLAC2, MCOLN3, MDGA2, METTL16, MIR1199, MSH5-SAPCD1, NAP1L2, NDFIP2, NEBL, NECTIN4, NETO1, NEXMIF, NIPAL1, NIT2, NKD1, NME5, NOP53, NOVA1, NPR2, NR3C2, NTN1,
OPHN1, ORC2, OSR2, OVOL1, OXR1, PARD6G, PARP16, PBOV1, PGAP1, PGAP2, PIGH, PITPNM3, PLEKHA5, PLPP3, PM20D2, PPL, PPM1L, PRDM8, PRKG2, PRRT2, RAB7B, RADX, RALGPS1, RGMB, RIC3,
RNF112, RORC, RP11-119H12.4, RP11-184J23.2, RP11-303G3.6, RP11-52B19.10, RP11-597M17.3, RP11-6L6.2, RP11-768G7.1, RP11-96C23.11, RP13-726E6.2, RPL21, RPL21P23, RPL34, RPS3AP35, RPS6KA6, RRN3P3, RSPO1, RTP3, SAPCD1, SCARA5, SCD5, SCEL, SEMA3B, SEMA3D,
SERPINA5, SGCA, SGCG, SH3GLB2, SHC3, SKIDA1, SLC16A10, SLC47A1P1, SLC4A5, SLC68A2P, SLITRK4, SLPI, SOX6, SP5, SPAG17, SS18L1, SSX2IP, STK26, STX19, SUN1, SVIL, SYNE1, SYT8, TACSTD2, TAFA5,
TATDN2P3, TCEA3, TFDP2, THRB, TMEM116, TNFRSF18, TNNI2, TPRG1, TPSG1, TRAPPC6A, TRIM45, TRMT10A, TUBA4A, TUFT1, UST, VTA1P1, WIF1, XG, XPOTP1, ZC3H6, ZFAND2B, ZNF273, ZNF439, ZNF519, ZNF563
